Organism: Homo sapiens
Source: Enrichr library LINCS L1000 Chem Pert
Set type: genes differentially expressed after treatment with a drug or compound
Resource: https://clue.io/

Up-regulated or higher (115):
RGCC, TCIM, COBL, EFEMP1, NNT, DAPK1, WFS1, GLUL, TAB2, DDX3Y, NISCH, C1QB, SIK1, HSPH1, PIK3R3, PERP, AGR2, CCNB1IP1, CXCL13, LTF, TSPAN13, MYO5C, ARAP2, DDIT4, HEBP1,
LIMCH1, SLC2A3, SLPI, XCL1, AQP4, ADGRG6, CXCL9, LRRC1, LAMP3, GNLY, IFNG, HSD17B11, EIF4B, GATA3, YKT6, FAM117A, S100P, CAMK2N1, FCGBP, HPGD, CCNG1, PTOV1, GZMB, NOP53, TMEM97,
ENPP2, FRMD4B, HBB, PRC1, CEBPD, GPR37, PDE4D, GABARAPL1, RARRES1, TSPYL5, S100A9, ZNF331, CYFIP1, PTK2B, NEDD4L, SFTPA2, NR3C1, JADE2, HECA, KIF2C, SLC27A2, TRIM28, CHI3L1, EIF1AY, CCNG2,
AURKA, CSF2RB, RCAN2, PBX1, KDM5D, HSPA8, COL3A1, C1QA, GZMA, MBP, ANKRD12, LITAF, MTUS1, GNAL, GDPD5, RASGRP1, VGLL1, CCDC28A, TARP, HSPA1A, CALM3, NYNRIN, CD9, EPAS1, CENPE,
HSPA2, MAOA, FGFR2, PAK4, IDO1, HMGB2, FXR1, CDK19, TBC1D2B, MBNL2, SFTPD, TPM4, SELENOP, RGS2, S100A8

Down-regulated or lower (137):
- ADA2 (adenosine deaminase 2)
- ADAM12 (ADAM metallopeptidase domain 12)
- ADGRG1 (adhesion G protein-coupled receptor G1)
- AIMP2 (aminoacyl tRNA synthetase complex interacting multifunctional protein 2)
- AK4 (adenylate kinase 4)
- ALB (albumin)
- ALDH1A3 (aldehyde dehydrogenase 1 family member A3)
- AMDHD2 (amidohydrolase domain containing 2)
- AMIGO2 (adhesion molecule with Ig like domain 2)
- ANPEP (alanyl aminopeptidase, membrane)
- ANXA1 (annexin A1)
- AOX1 (aldehyde oxidase 1)
- ARHGEF40 (Rho guanine nucleotide exchange factor 40)
- ATP5MC1 (ATP synthase membrane subunit c locus 1)
- AXL (AXL receptor tyrosine kinase)
- BGN (biglycan)
- BHLHE40 (basic helix-loop-helix family member e40)
- BIRC2 (baculoviral IAP repeat containing 2)
- BNIP3 (BCL2 interacting protein 3)
- C3 (complement C3)
- CCL2 (C-C motif chemokine ligand 2)
- CCN1 (cellular communication network factor 1)
- CCN2 (cellular communication network factor 2)
- CDH2 (cadherin 2)
- CEP170 (centrosomal protein 170)
- COL11A1 (collagen type XI alpha 1 chain)
- COL1A1 (collagen type I alpha 1 chain)
- COL6A2 (collagen type VI alpha 2 chain)
- COMP (cartilage oligomeric matrix protein)
- CPE (carboxypeptidase E)
- CXCL12 (C-X-C motif chemokine ligand 12)
- CXCL14 (C-X-C motif chemokine ligand 14)
- CXCL8 (C-X-C motif chemokine ligand 8)
- CYCS (cytochrome c, somatic)
- CYP1B1 (cytochrome P450 family 1 subfamily B member 1)
- DACT1 (dishevelled binding antagonist of beta catenin 1)
- DDX21 (DExD-box helicase 21)
- DLX2 (distal-less homeobox 2)
- DOK5 (docking protein 5)
- DUSP6 (dual specificity phosphatase 6)
- EGR1 (early growth response 1)
- EGR3 (early growth response 3)
- EIF1AX (eukaryotic translation initiation factor 1A X-linked)
- EIF5 (eukaryotic translation initiation factor 5)
- EIF5A (eukaryotic translation initiation factor 5A)
- EMG1 (EMG1 N1-specific pseudouridine methyltransferase)
- EMP1 (epithelial membrane protein 1)
- EPHA2 (EPH receptor A2)
- EPHB2 (EPH receptor B2)
- ETS1 (ETS proto-oncogene 1, transcription factor)
- FABP5 (fatty acid binding protein 5)
- FBN1 (fibrillin 1)
- FOSL1 (FOS like 1, AP-1 transcription factor subunit)
- GABRE (gamma-aminobutyric acid type A receptor subunit epsilon)
- GFPT2 (glutamine--fructose-6-phosphate transaminase 2)
- GGH (gamma-glutamyl hydrolase)
- GLS (glutaminase)
- GREM1 (gremlin 1, DAN family BMP antagonist)
- HAPLN1 (hyaluronan and proteoglycan link protein 1)
- HBEGF (heparin binding EGF like growth factor)
- HES1 (hes family bHLH transcription factor 1)
- IER2 (immediate early response 2)
- IER3 (immediate early response 3)
- IFIT1 (interferon induced protein with tetratricopeptide repeats 1)
- IFRD2 (interferon related developmental regulator 2)
- IGFBP3 (insulin like growth factor binding protein 3)
- IL32 (interleukin 32)
- INHBA (inhibin subunit beta A)
- INSIG1 (insulin induced gene 1)
- ISG15 (ISG15 ubiquitin like modifier)
- JUN (Jun proto-oncogene, AP-1 transcription factor subunit)
- KLF10 (KLF transcription factor 10)
- KLF6 (KLF transcription factor 6)
- KRT10 (keratin 10)
- KRT23 (keratin 23)
- LIF (LIF interleukin 6 family cytokine)
- LIN28A (lin-28 RNA binding posttranscriptional regulator A)
- LMCD1 (LIM and cysteine rich domains 1)
- LOX (lysyl oxidase)
- LRP4 (LDL receptor related protein 4)
- MAP1B (microtubule associated protein 1B)
- MARCKS (myristoylated alanine rich protein kinase C substrate)
- MCL1 (MCL1 apoptosis regulator, BCL2 family member)
- MFAP5 (microfibril associated protein 5)
- MMP2 (matrix metallopeptidase 2)
- MOK (MOK protein kinase)
- MRPL24 (mitochondrial ribosomal protein L24)
- MT1X (metallothionein 1X)
- MT2A (metallothionein 2A)
- MTSS1 (MTSS I-BAR domain containing 1)
- NPTX2 (neuronal pentraxin 2)
- NREP (neuronal regeneration related protein)
- NRG1 (neuregulin 1)
- PDGFA (platelet derived growth factor subunit A)
- PDGFC (platelet derived growth factor C)
- PHLDA1 (pleckstrin homology like domain family A member 1)
- PHLDA2 (pleckstrin homology like domain family A member 2)
- PLAGL1 (PLAG1 like zinc finger 1)
- PLAT (plasminogen activator, tissue type)
- PLAU (plasminogen activator, urokinase)
- PMEPA1 (prostate transmembrane protein, androgen induced 1)
- POLD4 (DNA polymerase delta 4, accessory subunit)
- PRKCA (protein kinase C alpha)
- PTX3 (pentraxin 3)
- RGS4 (regulator of G protein signaling 4)
- ROBO1 (roundabout guidance receptor 1)
- RRAD (RRAD, Ras related glycolysis inhibitor and calcium channel regulator)
- RRAS2 (RAS related 2)
- RRS1 (regulator of ribosome synthesis 1)
- SATB2 (SATB homeobox 2)
- SCG5 (secretogranin V)
- SEMA3C (semaphorin 3C)
- SERPINE1 (serpin family E member 1)
- SNAI2 (snail family transcriptional repressor 2)
- SOX4 (SRY-box transcription factor 4)
- SPARC (secreted protein acidic and cysteine rich)
- SPHK1 (sphingosine kinase 1)
- SPOCK1 (SPARC (osteonectin), cwcv and kazal like domains proteoglycan 1)
- SRM (spermidine synthase)
- SRPX2 (sushi repeat containing protein X-linked 2)
- STK10 (serine/threonine kinase 10)
- STK17A (serine/threonine kinase 17a)
- TGFA (transforming growth factor alpha)
- TGFBI (transforming growth factor beta induced)
- THBS1 (thrombospondin 1)
- TIPARP (TCDD inducible poly(ADP-ribose) polymerase)
- TLE1 (TLE family member 1, transcriptional corepressor)
- TNC (tenascin C)
- TNFRSF12A (TNF receptor superfamily member 12A)
- TSPAN7 (tetraspanin 7)
- TUBB2A (tubulin beta 2A class IIa)
- TUBB2B (tubulin beta 2B class IIb)
- TXNDC9 (thioredoxin domain containing 9)
- UCHL3 (ubiquitin C-terminal hydrolase L3)
- VCAN (versican)
- XIST (X inactive specific transcript)
- ZNF593 (zinc finger protein 593)

Gene set: LJP005 HA1E 24H-geldanamycin-10
